Sarm1 KO mouse GSE44331 sample 438
Mus musculus, Enrichr library Gene Perturbations from GEO

Study: GSE44331
Set type: genes differentially expressed after knockdown, knockout, mutation or overexpression of the named gene
Resource: http://www.ncbi.nlm.nih.gov/geo/

Up-regulated or higher (256):
2810037O22Rik, 5031426D15Rik, 9230108I15Rik, 9630010G10Rik, A230058F20Rik, A230103L15Rik, Abr, Actb, Actg1, Adcy1, Adgrb3, Akap11, Ankrd46, Ap2m1, Apoe, App, Appl2, Aqp4, Atp1a1, Atp1b3, Atp5pf, Atp6ap1, Atp6v0e2, Atp6v1b2, Atp6v1g2,
BC094435, Bend6, Bhlhe22, Bhlhe40, Blmh, C030009O12Rik, C1qbp, Cadps, Calm2, Calm3, Cbln1, Cbln3, Cd47, Cd59a, Cetn3, Cfap36, Cfl2, Cirbp, Cldn11, Cltc, Clu, Cnbp, Cox4i1, Cox6a1, Coxfa4,
Cspg5, Cst3, Cstf2t, Dars1, Dbi, Dbp, Dctn2, Ddn, Dennd5a, Dmxl2, Dnm1, Dpysl2, Dstn, Dync1h1, Dync1i2, Dynlt1a, Dzank1, Eef1a1, Eif4a2, Eno2, Ero1a, Ewsr1, Fabp7, Fam171b, Fus,
Gabarapl1, Gabra2, Gabra6, Gabrb1, Gapdh, Gdf10, Ghitm, Glud1, Glul, Gm10335, Gm12191, Gm13430, Gm14326, Gm16374, GM19420, Gm3579, Gm4076, Gm5643, Gm5805, Gm6402, Gnb2, Gng3, Got1, Gpi1, Gpm6a,
Gria1, Gria2, H3f5, Hmgcs1, Hmgn2-ps1, Hopx, Hpcal4, Icam5, Igfbp5, Itm2a, Itm2b, Itm2c, Kif5a, Klf9, Lratd1, Lrp11, Lxn, Maged1, Magee1, Mapk3, Matr3, Mdh2, Meg3, Micu3, Mir124-2hg,
Mobp, Morf4l1-ps1, Mpc1, Mt2, Naca, Nap1l5, Nbea, Ndufa13, Ndufa2, Ndufs2, Negr1, Nnt, Cnp, Nptn, Nr1d2, Oat, Omg, Pabpc1, Pabpn1, Pagr1a, Pcp4, Pcyox1, Pdlim2, Pdxp, Pebp1,
Pfkm, Pgam5, Pitpna, Plpp3, Pltp, Ccn3, Ppia, Ppp2r1a, Prepl, Mbp, Prnp, Psd3, Psmc5, Ptbp2, Ptgds, Ptma, Ptprz1, Rab5c, Rac1, Rasl11b, Rbm3, Rnf112, Rnf149, Snurf, Rpl10a,
Rpl11, Rpl13, Rpl14, Rpl17-ps10, Rpl19, Rpl23a, Rpl27a, Rpl3, Rpl35, Rpl36a, Rpl37a, Rpl4, Rpl5, Rplp1, Rplp2, Rps14, Rps15, Rps18-ps6, Rps21, Rps27rt, Rps3a1, Rps6-ps4, Rtn1, Rtn3, Saraf,
Scg3, Scg5, Septin4, Serinc1, Sgk1, Slc2a1, Slc2a13, Slc4a10, Slco1a4, Smim14, Snhg11, Snrpd2, Sparcl1, Spin1, Srp9, Srsf5, Ssr3, Stk25, Stmn1, Stmn2, Sytl2, Tbce, Me1, Tef, Tkt,
Tmem181b-ps, Tmem59l, Tmsb4x, Tppp, Tpt1, Trappc8, Trf, Tsc22d3, Tsnax, Tspan2, Tspan3, Tspan7, Ttr, Tusc3, Ubb-ps, Uba52, Unc80, Uqcrb, Usp2, Vbp1, Vdac1, Vim, Vmp1, Vps35, Vstm2a,
Wdfy1, Xaf1, Ywhah, Zcchc18, Zfas1, Zkscan16

Down-regulated or lower (344):
2610002J23Rik, 3110073H01Rik, A830039N20Rik, Abhd3, Aggf1, Ahsa2, Amd1, Ankrd34b, Ap1s1, Apod, Arhgap44, Arl3, Armcx2, Armh4, Atf4, Atp5f1a, Atp5mc1, Atp5mc3, Atp5me, Atp5mf, Atp5mj, Atp5mk, Atp5pd, Atp6v0c, Atp6v0e,
Atp6v1d, Atp6v1f, AW046287, AY036118, B2m, B830032F12, Bbln, Bex1, C030034E14Rik, C330006P03Rik, C78339, Ca4, Calm1, Calr, Camk2n2, Cartpt, Cbx6, Ccdc32, Ccm2, Cct6a, Cct7, Cdh11, Cdk2ap1, Celf4, Cga,
Chchd10, Chchd2, Chga, Chgb, Chordc1, Chst1, Cisd1, Cldn5, Cops9, Coro2b, Cox5a, Cplx2, Crh, Cstb, Cyc1, D430041D05Rik, Dctn3, Ddx17, Dek, Dhx15, Dnaja1, Dnajb1, Dnajb14, Dnajb9, Dner,
Dusp1, Dusp14, Dusp6, Dynll1, Dynll2, Dynlt3, Eef1b2, Eef1g, Egr1, Egr3, Eif1, Eif3f, Eif3i, Eif5a, Enc1, Erdr1x, Fam107a, Fam81a, Fat3, Fbxl16, Fbxo33, Fkbp1a, Fnbp1l, Fos, Foxg1,
G3bp2, G530011O06Rik, Gdpd1, Gh, Glod4, Glrb, Glrx5, Cycs, Gm10221, Gm10269, Gm11702, Gm12481, Gm13889, GM19558, Gm19579, GM20253, Gm3150, GM3601, Gm3892, Gm8203, Gm9790, Gosr1, Gstp1, H1f2, H2az1,
H2bc22, H2bc4, Hbb-b1, Hmgn1, Hnrnpab, Hnrnph2, Hsp90aa1, Hsp90ab1, Hsp90b1, Hspa5, Hspa8, Hsph1, Htra1, Igip, Insig1, Itgb8, Jtb, Kcna2, Kcnk1, Klhl2, Lamp5, Lamtor5, Laptm4b, Lasp1, LOC100503721,
LOC630855, Lpgat1, Lrrc58, Lsm7, Lynx1, Manf, Map1lc3a, Map7d2, Map9, Marchf6, Mat2b, Mff, Mfhas1, Micos10, Mid1, Mien1, Pfn2, Mrps12, Mrps18a, Msantd4, Myl12b, Naa20, Naa38, Nap1l3, Ndfip1,
Ndn, Ndrg2, Ndufa1, Ndufa11, Ndufa12, Ndufa3, Ndufa6, Ndufa7, Ndufa8, Ndufb10, Ndufb6, Ndufb7, Ndufb8, Ndufc1, Ndufc2, Ndufs6, Ndufv2, Nefl, Nefm, Neurod1, Neurod6, Nme1, Arc, Nop10, Npy,
Nr4a1, Nrgn, Nrn1, Nudt3, Oaz1, Ociad1, Odc1, Olfm1, Opcml, Oxsr1, P4htm, Pafah1b1, Pcnp, Pdhb, Pdp1, Pdpk1, Penk, Pgk1, Phlda1, Pip4p2, Pisd-ps1, Pisd-ps3, Plcxd2, Pls3, Polr2l,
Pom121, Pomc, Ppa1, Ppm1e, Ppp1r11, Ppp1r3c, Pptc7, Prdx2, Prdx5, Prickle2, Prkaca, Prl, Prxl2a, Psenen, Psma2, Psma5, Psmb4, Psmc3, Psmd6, Ptges3, Pvalb, RAB1, Rab3a, Rab6b, Rad17,
Ran, Resp18, Retreg1, Rheb, Rhoq, Cck, Rnf7, Rpl34, Rpl36al, Rpl38, Rpl6, Rpl7, Rpl8, Rplp0, Rpn1, Rps10, Rps13, Rps28, Rps6-ps2, Rtn4, S100a16, Sash1, Sat1, Sbk1, Scd2,
Scg2, Sec23a, Selenok, Selenop, Septin7, Serpine2, Sez6l2, Spp1, Skp1, Slc25a4, Slc25a5, Slc5a3, Slco1c1, Smdt1, Smim48, Snrnp27, Snrpe, Snx17, Snx3, Socs5, Sorl1, Sos2, Sowahb, Sox2, Spcs1,
Srebf1, Sst, Suclg1, Synpr, Tac1, Taf9-ps, Tafa1, Tbc1d10b, Tceal9, Tcl1b3, Timm10, Tmem126a, Tmem147, Tmem14a, Tmem178b, Tmem256, Tmem263, Tmem267, Tnks2, Tomm20, Tomm5, Trim2, Trim32, Ttc3, Ubc,
Ube2e1, Ube2e3, Uqcr11, Uqcrc1, Utp3, Vamp2, Vapa, Vdac2, Vdac3, Vgf, Vsnl1, Xbp1, Ypel2, Ywhaq, Zbtb18, Zc2hc1a, Zc3h15, Zfp931, Zic1
